Gene set: BRD-K21672423_7611062_HA1E_6.0_h_10.0_um
Species: Homo sapiens
Database: Harmonizome dataset LINCS L1000 CMAP Signatures of Differentially Expressed Genes for Small Molecules
Set type: small molecule perturbation
Association: gene-small molecule associations by differential expression of gene following small molecule perturbation
Measurement: gene expression by L1000 assay

Increased expression (104):
- DIPK1A (divergent protein kinase domain 1A)
- BAG3 (BAG cochaperone 3)
- ETS1 (ETS proto-oncogene 1, transcription factor)
- CD52 (CD52 molecule)
- CHIC2 (cysteine rich hydrophobic domain 2)
- HILPDA (hypoxia inducible lipid droplet associated)
- SPP1 (secreted phosphoprotein 1)
- TRIB3 (tribbles pseudokinase 3)
- JAG1 (jagged canonical Notch ligand 1)
- HBEGF (heparin binding EGF like growth factor)
- MCL1 (MCL1 apoptosis regulator, BCL2 family member)
- IGKV1-5 (immunoglobulin kappa variable 1-5)
- 1060P11.3
- DDIT3 (DNA damage inducible transcript 3)
- ZNF395 (zinc finger protein 395)
- SHB (SH2 domain containing adaptor protein B)
- THBD (thrombomodulin)
- XBP1 (X-box binding protein 1)
- HSPA13 (heat shock protein family A (Hsp70) member 13)
- CHORDC1 (cysteine and histidine rich domain containing 1)
- IER3 (immediate early response 3)
- SLC5A3 (solute carrier family 5 member 3)
- NFIL3 (nuclear factor, interleukin 3 regulated)
- H2BC8 (H2B clustered histone 8)
- IGKV4-1 (immunoglobulin kappa variable 4-1)
- EPAS1 (endothelial PAS domain protein 1)
- DDIT4 (DNA damage inducible transcript 4)
- SLC38A2 (solute carrier family 38 member 2)
- ADIRF (adipogenesis regulatory factor)
- HSPA1A (heat shock protein family A (Hsp70) member 1A)
- CPA3 (carboxypeptidase A3)
- UGDH (UDP-glucose 6-dehydrogenase)
- ATP6V1G1 (ATPase H+ transporting V1 subunit G1)
- AKR1C1 (aldo-keto reductase family 1 member C1)
- ARG2 (arginase 2)
- GSN (gelsolin)
- GATA2 (GATA binding protein 2)
- IGHM (immunoglobulin heavy constant mu)
- EIF2AK3 (eukaryotic translation initiation factor 2 alpha kinase 3)
- SLC38A1 (solute carrier family 38 member 1)
- ORC1 (origin recognition complex subunit 1)
- SQSTM1 (sequestosome 1)
- ARHGEF2 (Rho/Rac guanine nucleotide exchange factor 2)
- ZFP36L2 (ZFP36 like 2 zinc finger CCCH-type)
- IRS2 (insulin receptor substrate 2)
- WASL (WASP like actin nucleation promoting factor)
- SAT1 (spermidine/spermine N1-acetyltransferase 1)
- DUSP11 (dual specificity phosphatase 11)
- HSPH1 (heat shock protein family H (Hsp110) member 1)
- TIPARP (TCDD inducible poly(ADP-ribose) polymerase)
- VEGFA (vascular endothelial growth factor A)
- DNAJB4 (DnaJ heat shock protein family (Hsp40) member B4)
- PLIN2 (perilipin 2)
- CEBPB (CCAAT enhancer binding protein beta)
- HBP1 (HMG-box transcription factor 1)
- PLCB1 (phospholipase C beta 1)
- HSP90AB1 (heat shock protein 90 alpha family class B member 1)
- CAMK2N1 (calcium/calmodulin dependent protein kinase II inhibitor 1)
- PHACTR2 (phosphatase and actin regulator 2)
- CD24 (CD24 molecule)
- ATF3 (activating transcription factor 3)
- DNAJB9 (DnaJ heat shock protein family (Hsp40) member B9)
- FKBP11 (FKBP prolyl isomerase 11)
- IFNGR1 (interferon gamma receptor 1)
- PMAIP1 (phorbol-12-myristate-13-acetate-induced protein 1)
- RYBP (RING1 and YY1 binding protein)
- CRABP1 (cellular retinoic acid binding protein 1)
- GCLM (glutamate-cysteine ligase modifier subunit)
- CADM1 (cell adhesion molecule 1)
- CSRP1 (cysteine and glycine rich protein 1)
- ENPEP (glutamyl aminopeptidase)
- CYP1B1 (cytochrome P450 family 1 subfamily B member 1)
- EGLN3 (egl-9 family hypoxia inducible factor 3)
- GAL (galanin and GMAP prepropeptide)
- DUSP1 (dual specificity phosphatase 1)
- HERPUD1 (homocysteine inducible ER protein with ubiquitin like domain 1)
- NQO1 (NAD(P)H quinone dehydrogenase 1)
- SLC6A8 (solute carrier family 6 member 8)
- CA2 (carbonic anhydrase 2)
- JCHAIN (joining chain of multimeric IgA and IgM)
- SLC7A11 (solute carrier family 7 member 11)
- AKR1C2 (aldo-keto reductase family 1 member C2)
- IGFBP2 (insulin like growth factor binding protein 2)
- EFNB2 (ephrin B2)
- SLC24A3 (solute carrier family 24 member 3)
- SOX9 (SRY-box transcription factor 9)
- LPAR6 (lysophosphatidic acid receptor 6)
- RGS2 (regulator of G protein signaling 2)
- CPE (carboxypeptidase E)
- TBX3 (T-box transcription factor 3)
- RGCC (regulator of cell cycle)
- MSMO1 (methylsterol monooxygenase 1)
- DNAJB1 (DnaJ heat shock protein family (Hsp40) member B1)
- IFRD1 (interferon related developmental regulator 1)
- GUSBP3 (GUSB pseudogene 3)
- HMOX1 (heme oxygenase 1)
- G6PD (glucose-6-phosphate dehydrogenase)
- PLVAP (plasmalemma vesicle associated protein)
- DUSP5 (dual specificity phosphatase 5)
- DUSP6 (dual specificity phosphatase 6)
- NR4A3 (nuclear receptor subfamily 4 group A member 3)
- PMM2 (phosphomannomutase 2)
- HSPA6 (heat shock protein family A (Hsp70) member 6)
- CITED2 (Cbp/p300 interacting transactivator with ED-rich tail 2)

Decreased expression (56):
- ADD3 (adducin 3)
- ALCAM (activated leukocyte cell adhesion molecule)
- AP2M1 (adaptor related protein complex 2 subunit mu 1)
- B3GNT1
- BST2 (bone marrow stromal cell antigen 2)
- CALB1 (calbindin 1)
- CCL19 (C-C motif chemokine ligand 19)
- CCNG1 (cyclin G1)
- CD59 (CD59 molecule (CD59 blood group))
- CDKN3 (cyclin dependent kinase inhibitor 3)
- CENPA (centromere protein A)
- CHL1 (cell adhesion molecule L1 like)
- COL13A1 (collagen type XIII alpha 1 chain)
- CXCL5 (C-X-C motif chemokine ligand 5)
- CYBA (cytochrome b-245 alpha chain)
- DCN (decorin)
- DDHD2 (DDHD domain containing 2)
- DLGAP5 (DLG associated protein 5)
- DMD (dystrophin)
- ECI2 (enoyl-CoA delta isomerase 2)
- EMP3 (epithelial membrane protein 3 (MAM blood group))
- FLRT2 (fibronectin leucine rich transmembrane protein 2)
- GAS1 (growth arrest specific 1)
- GOLGA8A (golgin A8 family member A)
- HIGD2A (HIG1 hypoxia inducible domain family member 2A)
- HOXA10 (homeobox A10)
- HOXC6 (homeobox C6)
- IL27RA (interleukin 27 receptor subunit alpha)
- LAMC1 (laminin subunit gamma 1)
- LAMP5 (lysosome associated membrane protein 5)
- LIG1 (DNA ligase 1)
- LOXL1 (lysyl oxidase like 1)
- MAGEA12 (MAGE family member A12)
- MAGEA3 (MAGE family member A3)
- MLANA (melan-A)
- MTDH (metadherin)
- NFKBIA (NFKB inhibitor alpha)
- NOTCH2 (notch receptor 2)
- NTS (neurotensin)
- NUP210 (nucleoporin 210)
- PARP4 (poly(ADP-ribose) polymerase family member 4)
- PEBP1 (phosphatidylethanolamine binding protein 1)
- POLE2 (DNA polymerase epsilon 2, accessory subunit)
- POSTN (periostin)
- PRR7 (proline rich 7, synaptic)
- PSMD2 (proteasome 26S subunit ubiquitin receptor, non-ATPase 2)
- RBP1 (retinol binding protein 1)
- RCN1 (reticulocalbin 1)
- SERPINE2 (serpin family E member 2)
- SLCO1B3 (solute carrier organic anion transporter family member 1B3)
- TCN1 (transcobalamin 1)
- TFRC (transferrin receptor)
- TIMM9 (translocase of inner mitochondrial membrane 9)
- TOP2A (DNA topoisomerase II alpha)
- TSPAN8 (tetraspanin 8)
- XPNPEP1 (X-prolyl aminopeptidase 1)
